Organism: Homo sapiens
Source: Harmonizome dataset CM4AI KOLF21J CRISPRi Gene Perturbation Atlas
Set type: gene perturbation
Association: gene-gene perturbation associations by differential expression of gene A following perturbation of gene B
Measurement: gene expression by RNA-seq

Increased expression (221):
OR52A5, TYRP1, FOLR2, XCL2, GABRA6, TAS2R8, SHCBP1L, CYP4F12, TPSD1, TMEM100, SKOR2, SKOR1, SPINK7, PPBP, PRELP, MGAM2, CELA3A, CELA3B, PCDHB8, PCDHGB3, OR2AJ1, SMIM5, PMCH, SGCA, FGF5,
PCDHGA12, ZC2HC1B, PRG2, TMEM52B, AREG, GSTT2, KLLN, JCHAIN, UMODL1, S100A9, GNRH2, TAS2R13, ADH7, MPO, GPR83, PTGS1, IRX5, HEATR9, CIMIP1, MYH1, TCERG1L, ELOVL3, TMPRSS6, MIOX, XKR3,
TAF1L, OPN5, GPR33, GBP3, MT3, TBC1D3I, SMIM42, CIMAP1D, MDFIC2, OR52P1, JAML, PMIS2, H3-5, PCK1, CCR8, LOC390937, CYP26C1, SLC22A10, LOC124900192, HRH4, RNF17, FOLR1, CST11, RS1, ACTL10,
RAB41, MYOG, TBX4, SLAMF1, GZMA, SCRT2, EDAR, NKX2-4, PCDHA2, SLC6A7, ASCL1, DNAJB13, KCNS1, BTNL2, AGR2, CSF1R, ECM1, LPAR5, OR13G1, PRPH, BTNL9, SCML4, CASQ1, DDX4, C7orf33,
GCGR, ZP2, TMEM132D, TAGAP, MYF6, GFI1B, CLIC3, OR4D2, TCAP, KCNA6, MAGEA2B, LCNL1, LRRC32, HS3ST6, PRM1, WFDC9, PPP1R14C, GAL3ST2, NXF3, GPRC5D, GOLGA8O, EMILIN1, OR14J1, GPRC5A, ZNF648,
LRRC15, SSMEM1, EGR3, LENEP, LRRC24, HKDC1, HLA-DQA1, SPEF1, CLCA1, FGF16, CLCNKB, THEM5, ALDH3B1, MT1A, CGB7, CD80, RUSC2, GLRA1, LOC105378220, PGBD4, PTPN7, SACK1D, ADM5, P3H2, MAEL,
NAT2, PRSS22, SPACDR, CCDC17, CCNA1, FAM181B, GALNT9, TGFB3, PLIN4, DCLK3, PRSS35, ZNF182, TSBP1, LAIR1, HSD17B8, FMNL2, CD101, TCEANC, TGIF2, AARS2, ZNF181, TMEM242, CACNA1H, CRELD2, FGFR1,
PITPNM2, TMEM204, SLC44A4, EXTL2, WEE1, PIGS, FAM151B, KIF15, PIGG, ID1, SH2B1, ARHGAP39, ZNF234, PIK3R1, ZNF98, ARL3, TNNC2, ZNF485, HLA-E, AGAP6, CHD6, MYL7, HAS1, CCDC12, TTC12,
CCDC154, CEBPB, PDSS2, LINGO3, CFAP90, TRO, SPATA12, TLN2, JKAMP, ODF2L, ERP44, RALGAPA2, FTCDNL1, NUDT9, SHC3, UBFD1, CRYZL2P-SEC16B, CEP55, MIMS1, FAM53B, BBX

Decreased expression (115):
- SHE (Src homology 2 domain containing E)
- NCAN (neurocan)
- FADS6 (fatty acid desaturase 6)
- ACKR2 (atypical chemokine receptor 2)
- TMIGD3 (transmembrane and immunoglobulin domain containing 3)
- CCR6 (C-C motif chemokine receptor 6)
- HSPB6 (heat shock protein family B (small) member 6)
- SCGB1A1 (secretoglobin family 1A member 1)
- GNG8 (G protein subunit gamma 8)
- KCNT1 (potassium sodium-activated channel subfamily T member 1)
- DEFB109B (defensin beta 109B)
- NAT16 (N-acetyltransferase 16 (putative))
- LCN15 (lipocalin 15)
- IL23A (interleukin 23 subunit alpha)
- LILRB3 (leukocyte immunoglobulin like receptor B3)
- UNC13C (unc-13 homolog C)
- ICAM5 (intercellular adhesion molecule 5)
- NLRP6 (NLR family pyrin domain containing 6)
- SLC6A18 (solute carrier family 6 member 18)
- TLDC2 (TBC/LysM-associated domain containing 2)
- AGBL4 (AGBL carboxypeptidase 4)
- CCR3 (C-C motif chemokine receptor 3)
- MPPED1 (metallophosphoesterase domain containing 1)
- B9D2 (B9 domain containing 2)
- TERB1 (telomere repeat binding bouquet formation protein 1)
- CEL (carboxyl ester lipase)
- DAW1 (dynein assembly factor with WD repeats 1)
- OPRM1 (opioid receptor mu 1)
- BEST1 (bestrophin 1)
- SMIM45 (small integral membrane protein 45)
- CAPN9 (calpain 9)
- KCNA2 (potassium voltage-gated channel subfamily A member 2)
- GABRR1 (gamma-aminobutyric acid type A receptor subunit rho1)
- UPK1B (uroplakin 1B)
- ACSL5 (acyl-CoA synthetase long chain family member 5)
- CD53 (CD53 molecule)
- ESPNL (espin like)
- POLK (DNA polymerase kappa)
- RUSC1 (RUN and SH3 domain containing 1)
- HDGFL3 (HDGF like 3)
- TSHR (thyroid stimulating hormone receptor)
- SH2D3C (SH2 domain containing 3C)
- HSPA14 (heat shock protein family A (Hsp70) member 14)
- ANAPC4 (anaphase promoting complex subunit 4)
- PPP2R5B (protein phosphatase 2 regulatory subunit B'beta)
- LGALS1 (galectin 1)
- BTBD19 (BTB domain containing 19)
- PXDC1 (PX domain containing 1)
- NWD2 (NACHT and WD repeat domain containing 2)
- PTGDR (prostaglandin D2 receptor)
- CPB2 (carboxypeptidase B2)
- ZNF202 (zinc finger protein 202)
- CLK1 (CDC like kinase 1)
- WRNIP1 (WRN helicase interacting protein 1)
- TRIM65 (tripartite motif containing 65)
- AZIN2 (antizyme inhibitor 2)
- UTP25 (UTP25 small subunit processome component)
- NUCLEOLIN (nucleolin multifunctional protein)
- BOP1 (BOP1 ribosomal biogenesis factor)
- MCOLN2 (mucolipin TRP cation channel 2)
- PLEKHJ1 (pleckstrin homology domain containing J1)
- TRIOBP (TRIO and F-actin binding protein)
- ARSB (arylsulfatase B)
- TOGARAM1 (TOG array regulator of axonemal microtubules 1)
- STON1 (stonin 1)
- CSRNP2 (cysteine and serine rich nuclear protein 2)
- RAB5C (RAB5C, member RAS oncogene family)
- HIC2 (HIC ZBTB transcriptional repressor 2)
- CCNI (cyclin I)
- PODXL (podocalyxin like)
- H2BC11 (H2B clustered histone 11)
- SMARCA2 (SWI/SNF related BAF chromatin remodeling complex subunit ATPase 2)
- CDC42EP1 (CDC42 effector protein 1)
- STX4 (syntaxin 4)
- BIN1 (bridging integrator 1)
- MRPL12 (mitochondrial ribosomal protein L12)
- KCNJ13 (potassium inwardly rectifying channel subfamily J member 13)
- CAMK1G (calcium/calmodulin dependent protein kinase IG)
- DPY30 (dpy-30 histone methyltransferase complex regulatory subunit)
- KLK14 (kallikrein related peptidase 14)
- TNFRSF21 (TNF receptor superfamily member 21)
- PSORS1C2 (psoriasis susceptibility 1 candidate 2)
- EXOC8 (exocyst complex component 8)
- FAM110C (family with sequence similarity 110 member C)
- DNAJC21 (DnaJ heat shock protein family (Hsp40) member C21)
- COX7C (cytochrome c oxidase subunit 7C)
- KIAA1671 (KIAA1671)
- S100A13 (S100 calcium binding protein A13)
- ZNF584 (zinc finger protein 584)
- CRIP3 (cysteine rich protein 3)
- CORO2A (coronin 2A)
- ERP29 (endoplasmic reticulum protein 29)
- INSL6 (insulin like 6)
- GNL3 (G protein nucleolar 3)
- PPDPF (pancreatic progenitor cell differentiation and proliferation factor)
- H3C6 (H3 clustered histone 6)
- ANO10 (anoctamin 10)
- SGCB (sarcoglycan beta)
- PRMT1 (protein arginine methyltransferase 1)
- SLC22A5 (solute carrier family 22 member 5)
- APOLTP (apolipoprotein lipid transfer particle homolog)
- LRIG2 (leucine rich repeats and immunoglobulin like domains 2)
- CSTB (cystatin B)
- KIRREL3 (kirre like nephrin family adhesion molecule 3)
- PSMD3 (proteasome 26S subunit, non-ATPase 3)
- EPHA4 (EPH receptor A4)
- NBR1 (NBR1 autophagy cargo receptor)
- THRAP3 (thyroid hormone receptor associated protein 3)
- BLM (BLM RecQ like helicase)
- ZNF106 (zinc finger protein 106)
- TRAF6 (TNF receptor associated factor 6)
- DUOX1 (dual oxidase 1)
- TMEM9 (transmembrane protein 9)
- MMACHC (metabolism of cobalamin associated C)
- EIF2AK2 (eukaryotic translation initiation factor 2 alpha kinase 2)

Set: ATAD3A
ATPase family, AAA domain containing 3A. ATAD3A and ATAD3B (MIM 612317) are mitochondrial membrane proteins that contribute to the stabilization of large mitochondrial DNA (mtDNA)-protein complexes called nucleoids (He et al., 2007 [PubMed 17210950]).[supplied by OMIM, Sep 2008] (NCBI Entrez Gene Database, 55210)
